Set: TNIK
Organism: Homo sapiens
Source: Enrichr library LINCS L1000 CRISPR KO Consensus Sigs
Set type: genes differentially expressed after knockdown, knockout, mutation or overexpression of the named gene
Resource: https://maayanlab.cloud/sigcom-lincs/#/Download

Up-regulated or higher (248):
SLC75A1 PIEZO2 RARRES2 RIPOR2 LRP8 HNMT OSMR MYO1B EIF5 PLIN2 AKR1B1 NDRG2 SPR CD55 ZEB2 STC2 AKAP12 NR2F1 NREP SLC4A4 AVPI1 MUC5B RNF130 IL6 TRIP10
NPRL2 LIMCH1 SLPI RXYLT1 ID2 ATP9A HILPDA S100P MSX1 IRS2 CXCL10 AQP5 PGRMC1 ABHD4 ADM OPN3 MISP CARM1 ITPR1 NR2F2 INSR EPB41L1 CA12 FOXF2 CEMIP
TPM4 CES3 ASS1 SRSF1 FOXD1 NQO1 SLCO1B3 EGFR XAF1 EZR PCK1 PTGES KRT18 TMEM126B NRP1 LYN VPS51 KLF9 CREBZF ALDH1A3 SERPING1 APOC1 TUBB6 ECHDC2 YBX3
IDO1 CPM CFD GSTA1 FDX1 BST2 COQ8A TPD52 AKR1C2 SPP1 TIMP3 CD69 KCND3 SLC1A3 IFI44L HERC6 DCN TSEN2 MTA1 MID1IP1 GOLT1B NPTX2 ATP5F1D RGS4 GPX7
LOX SOWAHC TPM2 RDX TRIP6 RSAD2 ASNS CAP2 ALDH3A2 IFIT1 HPGD HACD3 NUCB2 CALD1 SINHCAF CTH SORBS2 TGFB1I1 IFIT3 KYNU HSPA14 CRIP1 IFIT2 MEST BDNF
PSD3 ID1 LPL COPS2 GAS1 BCL11A AUTS2 ABCC5 ETNK1 TYMP LXN MED21 KIF2A ABCA8 GNA11 CCND1 FKBP11 DHRS2 SLC7A11 RND3 PREPL TMPRSS3 ADH1C PRKAG2 GPRC5A
CYCS S100A9 MALL PLA2G2A SLC26A2 AP1S2 MN1 REEP5 CLCA4 ZNF22 COBLL1 MOCOS PDZD2 SYNPO EHF GRB14 MEIS2 THSD7A AXL ASNSD1 SF3A2 PTX3 ANXA10 IL7R PAX6
SLCO4A1 SLC25A13 RPS27L SERPINB1 HDAC9 DHX29 TAC1 CLEC2B KAZN VLDLR LGR4 ARHGAP32 CHEK1 TGFBR3 CCR7 CCL8 S100A8 NSA2 FERMT2 DRAM1 PHACTR2 SLC3A1 HOXC10 MECOM HDDC2
TSPAN6 SLC5A6 ATP1B3 CXCR4 DNM1L CGA PHKA1 MBOAT7 TOX3 IL18 PDGFD PTER CCL5 CCL20 ISG20 EFEMP1 ARNT2 DIXDC1 ADGRL2 HEBP2 DHRS3 C4BPB EPHX1 TFPI2 SNAI2
CXCL11 PAX5 NME4 FAIM DACT1 CLGN CLIC5 FAM13A PLK2 YAP1 SCGB2A1 EMP3 SIX2 PTS ACOT9 SDS NDC1 PLAC8 HOMER2 S100A7 SLC25A46 GLUL GNG11

Down-regulated or lower (244):
NBR1 ASCL1 WWOX TNIK FAM3C SNX1 DST ARFGEF1 AGL GSDMB RNF128 DHCR24 HELLS SCGB2A2 MICAL2 GRN DTL ARHGDIB E2F2 SCRG1 HMGCS1 PBXIP1 AFP ERAP1 SOX9
BHLHE41 ATP10D ALDH5A1 KLHL9 PRUNE2 ANO10 PAQR4 CTSH DHRS11 MYH10 TJP2 SPINT2 OXCT1 APMAP RPS6KA2 MCCC1 ITM2A LAMC2 PIGT CBR4 DLK1 EGR1 BAMBI TNKS PVALB
GAPDH KCNJ16 PCYOX1L EVL ZNF329 CD44 FUBP1 PRKDC EGR2 MYO1D PTGDS KIT MAN1C1 NEU1 RPS4Y1 GCA CKAP4 ZNF217 EGR3 PCNA PARP2 HMGB2 IL27RA CLCN3 PAFAH1B1
IGFBP2 ENTPD1 BGN ELK3 SDC4 ITGAV CALML3 ADAT1 INPP5F NPL PDIA3 CLTA PELI1 TESC ERLIN2 PDGFC SPRR1B TRIM8 NTRK2 PRPF4 AKAP8L SPARC EPS8 IL11RA GLG1
PTBP2 ADNP2 PIN1 A2M SDHC CAMK2N1 PAN2 SFTPC ATXN1 CHN2 SIRT3 CD9 MAMLD1 GATA3 YTHDF3 MBIP ZBTB11 COL15A1 VDR SLC4A1 HIRA MMP16 SSBP2 SELPLG GRB7
CDH3 ST3GAL5 NEDD9 NLRP2 MXRA5 LMO3 RNF11 MELK HNRNPA3 DSG1 TM6SF1 ZFP36L1 XBP1 GSTZ1 CLU PPOX CDK17 UBAP2 SFTPA2 ACKR1 CHFR APOB SCAND1 P4HB TUBB2A
PPP1R7 GAS6 RAI2 RAMP1 PTK2 KCTD12 CENPU BID ARPC3 PYGB ENOPH1 ST6GALNAC2 CSTA MMP9 ADO TUFT1 KDM3A LPIN2 MAP1LC3B PDIA4 HSP90B1 CIAPIN1 PTPRE ELOVL4 EFCAB14
CDH1 SPAG16 ATP11B QPCT VWF COL1A2 ZDHHC14 CORO1A CPOX TNC RGCC ATP2A2 MGP WLS DEGS1 MARCKSL1 SERPINA1 ACAP2 SPTSSA TOB2 HOPX GALNT3 MSMO1 PNMA8A RBBP8
POSTN GUK1 PDLIM4 PSAP XPO7 TF TAL1 BNIP3L AQP1 PPIB FRY SUCO PKP1 AHNAK2 MAF CCL18 HLA-B TREM1 CRELD2 ADD3 PADI2 ARG1 LAMP2 IL17RB TACSTD2
PGAP3 COG2 PTN TP63 MYOF AHR TMT1A RGS5 SVIL SFTPB VCAN SELENOP COL14A1 TOP1 IFI16 HSPA5 AHSP TPPP3 PLCB3
